# CRCGN014_HEPG2_3H:C08

Organism: Homo sapiens
Source: Harmonizome dataset Carcinogenome Chemical Perturbation Carcinogenicity Signatures
Set type: small molecule perturbation
Association: gene-small molecule perturbation associations by differential expression of gene following small molecule perturbation
Measurement: gene expression by L1000 assay

n-vinylpyrrolidone-2 39.6 um perturbation at 3 h in HEPG2 (Carcinogenome)

Increased expression (79):
HERC6, CHMP6, MAP7, CCL2, RPP38, CXCL2, PPP1R13B, VGLL4, BMP4, SYNGAP1, MLLT11, E2F2, P4HTM, CTSL, ADGRE5, CYCS, ANO1, TNIP1, FCHO1, MCOLN1, ALDOC, JADE2, DDX60, UBR7, PRAF2,
DUSP4, TICAM1, SLC37A4, C2CD2, AMDHD2, GPER1, STK10, MAD2L1BP, INPP4B, MPC2, KIT, TAC4, SLC25A13, ABHD6, TIAM1, MRPL17, HEBP1, PPARG, SNAP25, RRAGA, PRKCD, IDE, OXCT1, IFI35, EPN2,
IFIT3, DHX29, CD177, IFIT1, SLC22A5, LHFPL2, NFKBIE, ST3GAL5, ITGBL1, TRIM6-TRIM34, GBA1, PNKP, SYNPO, GPD1L, PFKP, TRAK2, OAS3, IGFBP3, TBC1D10C, PTK2, IFI44L, ENOSF1, TREM1, OAS1, CDK18,
IRF7, MEST, BDH1, P2RX4

Decreased expression (62):
ARID5B, PKIG, LDHD, BPHL, GNAS, OXA1L, IARS2, ST6GALNAC2, NT5DC2, IDH1, CBR1, ABL1, COG2, CCNB1, AKAP8, TRIB3, DRAP1, P4HA2, TLCD3A, WDR7, MRPS2, PACSIN3, FOSL1, ABCF1, NENF,
GDPD5, RRP12, DERA, MAP4K4, KCMF1, TXNDC5, FAT1, CKAP4, TBPL1, PGM1, LOC124907782, ZFYVE9, DUSP11, NCK2, RTL8C, BECN1, RPL38, MXD3, RNF167, PTPN6, LGMN, CZIB, SERPINB3, CLTB, SLC25A3,
PVRIG, MAP2K1, ZNF32, TMEM123, SERPINB4, LOC102723713, CCDC181, SMARCD2, SLC7A10, CMPK1, FAU, MZT2B
